Gene list: SUGT1P-ASO_G0226823_03-DEGs
Species: Homo sapiens
Database: Enrichr library FANTOM6 lncRNA KD DEGs
Set type: genes differentially expressed after knockdown, knockout, mutation or overexpression of the named gene
Resource: https://fantom.gsc.riken.jp/6/

Up-regulated or higher (10):
DDTL, H1-1, H2BC26, MT1E, RPL17, RPL23AP57, RPS25, RPS26, RPS4Y1, RPS7

Down-regulated or lower (24):
- ADCY9 (adenylate cyclase 9)
- CUL7 (cullin 7)
- DCAF5 (DDB1 and CUL4 associated factor 5)
- DZIP1 (DAZ interacting zinc finger protein 1)
- EBF3 (EBF transcription factor 3)
- EHBP1 (EH domain binding protein 1)
- EVC2 (EvC ciliary complex subunit 2)
- FCHO2 (FCH and mu domain containing endocytic adaptor 2)
- KDM3B (lysine demethylase 3B)
- NICN1 (nicolin 1, tubulin polyglutamylase complex subunit)
- PER1 (period circadian regulator 1)
- PGRMC2 (progesterone receptor membrane component 2)
- PRKAA2 (protein kinase AMP-activated catalytic subunit alpha 2)
- RECK (reversion inducing cysteine rich protein with kazal motifs)
- RIC8B (RIC8 guanine nucleotide exchange factor B)
- RORA (RAR related orphan receptor A)
- RRN3P3 (RRN3 pseudogene 3)
- SOS1 (SOS Ras/Rac guanine nucleotide exchange factor 1)
- SPOPL (speckle type BTB/POZ protein like)
- TBC1D12 (TBC1 domain family member 12)
- TTBK2 (tau tubulin kinase 2)
- USP35 (ubiquitin specific peptidase 35)
- WWP1 (WW domain containing E3 ubiquitin protein ligase 1)
- ZNF662 (zinc finger protein 662)
